# Glycyrrhizic acid_CFPAC-1

Organism: Homo sapiens
Source: Harmonizome dataset Tahoe Therapeutics Tahoe 100M Perturbation Atlas
Set type: drug perturbation
Association: gene-drug perturbation associations by differential expression of gene following drug perturbation
Measurement: gene expression by RNA-seq

Glycyrrhizic acid perturbation in CFPAC-1 cell line (Tahoe Therapeutics)

Increased expression (100):
NAMPT, SPTBN1, TSC22D2, ERO1A, SLC2A1, FAM13A, SPAG9, HIF1A, CCNL1, MYH9, PGK1, NUP58, TOP1, ADAM9, HSPA5, ACTG1, ELL2, HSP90AA1, ANKRD11, KMT2E, EEF1G, PDIA3, DTNA, HOOK2, FHIP1A,
SMAD3, FLNB, ITGB1, FLNA, CCNY, WSB1, RBPJ, PLAU, HSP90B1, NDRG1, RBM39, MXD1, FNDC3B, RPL4, CLIP4, FXR1, SNAPC1, HELZ, HSP90AB1, MAP4K4, DHX15, USP3, WAC, MCTP1, NFKB1,
PABPC1, MATR3, CDC73, PTPN14, ARRDC3, HPCAL1, VEZT, PPP1R15B, PNPLA8, APLP2, EEF2, MYO1B, NFKBIZ, HSPA8, MEF2A, POTEF, PFKFB3, PEG10, HUWE1, YTHDC1, ARL5B, UBA6, BTAF1, RAB1A, UBE2D3,
TMEM123, GPCPD1, APP, FOSL1, KDM3A, NCKAP1, ATP11B, MCL1, FAM162A, RAB8B, ABI1, TGFBI, GARS1, RLF, OLA1, PPARD, ITCH, CNOT1, SLC5A3, TRIO, HNRNPA1, ARHGAP29, UGCG, NPTN, LUC7L3

Decreased expression (100):
TMSB10 SYNE2 MT2A MMP7 IGFBP3 CD55 CP EFNA5 IFI27 APOL1 MAML2 FTL KRT19 B2M GAPDH PITPNC1 HLA-B LMO7 PARP14 EHBP1 LAMA4 S100A6 ITGA6 PDE4D AHNAK
VIM RNF213 MX2 LAMB3 ITGA2 ALCAM RAD51B DST PCDH7 SERPINB1 MT1X IFI6 ISG15 TMC5 ZSWIM6 S100A10 PARD3 COXFA4L3 PTMA SLC6A14 TANC2 EZR NCKAP5 TPT1 MYO1E
INPP4B MX1 NRG3 TPM4 SP100 EXT1 LOC102724023 IFIT3 CNRIP1 CSTB RPS29 EIF2AK2 PLAT OSMR BLZF1 CALM2 PMP22 RASAL2 LAMC2 ABL2 DDX60L LRRFIP1 NHS RSAD2 LCN2
HLA-A BPTF ZMYND8 HMGA2 ZFP36L1 RPLP1 CDK6 AGAP1 NABP1 SVIL RPL19 IFITM1 IFITM3 BMPR2 SERPINA1 ERC2 RPS8 SLC4A4 CD2AP ASPH SLC38A1 ENO1 ARHGAP5 GLIS3 SAMD9
